Organism: Homo sapiens
Source: Enrichr library LINCS L1000 Chem Pert
Set type: genes differentially expressed after treatment with a drug or compound
Resource: https://clue.io/

Up-regulated or higher (132):
ADAMTS1, ADD3, ADGRF5, ADH1B, ADIRF, ALDH1A3, AMFR, ANKRD10, ANOS1, APLP2, APOLD1, AQP1, ATF3, ATP2C1, ATP6AP1, ATXN1, BHLHE40, C2, CAPG, CCL5, CCN2, CCR1, CD47, CD8A, CD99,
CES1, CHRDL1, CKAP4, CKB, CLDN10, CLU, CMTM6, COL6A1, COL6A2, COL6A3, COLEC12, CPA3, CTSD, CTSL, CXCL10, CXCL8, CYP1B1, DCLK1, DEFB1, DNAJC12, DRAP1, DYNLT3, ECI1, ECM1, EGR1,
EIF5A, EMP1, EMP3, ENO2, ENPEP, EPCAM, F12, FIBP, FOS, FOSB, FOSL1, FRZB, FXYD2, GAL, GOLM1, GPM6A, GRIA2, H1-2, HBEGF, HLA-DPA1, HSPB8, IFITM1, ITGBL1, KCNMA1, LAMP1,
LAMP2, LAPTM4B, LCN2, LYZ, MAFB, MAN2B1, ME1, MEIS1, MXRA7, MYC, NDUFA1, NKG7, NR4A1, P4HTM, PCBP2, PCOLCE2, PDK4, PDZK1, PECR, PERP, PHLDA1, PLCB1, PRF1, PTGS1, RAI2,
RAMP1, RAP2C, ROBO1, RTN1, SCD5, SCG2, SEL1L3, SLC37A4, SLC39A8, SPARCL1, SPON1, SRGN, STC1, SYT1, TFPI, TIMP3, TIPARP, TMEM158, TMEM176B, TMEM47, TMOD1, TPSAB1, TPSB2, TRBC1, TRD,
TRDV3, TSC22D1, TSPAN7, TUSC3, TYROBP, UCHL1, ZSCAN18

Down-regulated or lower (62):
ABCF3, ANXA3, ATMIN, ATP1B1, BUB3, CAPN3, CCNA2, CCNB1, CCNB2, CDC20, CEACAM1, CLTC, DDIT4, DLK1, EIF3M, FSCN1, HEATR1, HPGD, HSD17B2, HSPA8, IGHM, IGL, IL1R2, INPP4B, JCHAIN,
JMJD6, KRT14, LSM5, MKNK2, MRPL12, NARF, NUP50, OPN3, PCLAF, PCNA, POU2AF1, PROM1, PSMG1, PTPRE, PUF60, RAB5C, RAD23B, RASSF2, RGS2, RPL37A, SLC5A3, SLC7A1, SMC4, SPINK1, STAR,
TBC1D4, TBL1X, TCL1A, TCN1, TFRC, TIMM9, TLE4, TMEM97, TRAPPC3, TXLNA, UBAP2, XBP1

Set: LJP008 HCC515 24H-CGP-60474-0.37
